Gene set: Genes Up-Regulated In Human HD Neurons Vs Control Neurons PMID32070434
Species: Homo sapiens
Database: Enrichr library HDSigDB Human 2021
Study: PMID:32070434
Set type: gene signatures collected for Huntington's disease research
Resource: https://www.hdinhd.org/

Genes (1124):
MAP2K3 MIS18BP1 REXO4 CEP290 SF3B2 TPD52L1 LRRIQ1 NEFH LONP1 PRRT1 MGAT3 ALS2 TLE3 KLHL23 BIN1 KCTD4 ZHX1 SESN1 PLOD1 ITGAV PARG HIF1A NCK2 LMO4 CCDC6
GRID1 FEZ2 IFRD1 CHST1 ZMYND8 JMJD6 BMI1 DCPH1 CERS6 DCP1A BAIAP2 ZMYM3 P4HA2 CCNO SLC9B2 RHOBTB3 NKRF DRC11 ADNP CACNA2D3 ACYP1 COPS2 ANKRD49 RBM14-RBM4 BCAN
NISCH UBE2Q1 CDC42BPA PNPT1 FLRT2 RYBP PHYHIP ANKRD11 PRKACB GFOD1 HERPUD1 CMIP ISOC2 PCYOX1 CDKN1B COL5A2 GJA1 CHD4 CELSR1 FAM199X GABRB3 CLDN12 SIRPA FKBP1C MT3
RANGAP1 PTK2B PRKAR2B ARID5B B4GALNT4 GABRA4 FAXC TAF1D RAB15 APOD CNKSR2 ALDH3A2 ABLIM2 CLN3 KCNS1 CNGB1 IRAK1BP1 ITPR2 KDM2A SLC12A2 PPP1R16B PMPCB CALB1 GAREM1 SAFB2
DOCK9 HSD11B2 FAM107A HDGFL2 SLC22A23 ONECUT2 NECAB1 RBBP5 ZMIZ1 SCYL1 PLXNB2 SLC2A13 NR2F6 SESN3 SH3BGRL3 RETREG1 MAP9 ZFAND2A MIA3 PCDH7 TSC22D1 NUDCD2 CARMIL2 PRELID3B YOD1
RBFOX3 CYSTM1 NUDT9 CACYBP SLC38A11 SPTBN4 LMAN2 GPR37 FLCN DEF8 OGT RAB10 RPS6KC1 GATM PNRC2 CLCN4 GIT1 NFIX WDR83OS LRRC37A3 GUCY1A2 NUFIP2 VSTM2A L1CAM MRPL41
CAMK2N1 G3BP1 KDM3A ZBTB7A ATXN7L3 G3BP2 NOP2 MSH4 TMEM245 PLEKHA5 MAPK14 PCNT SYNPO ARAP2 COPS9 MTURN SAMTOR DNAJB2 DDX18 PRP4K OTUD1 CAMK2A GPRC5B PCGF5 OLFM2
FKBP5 SFT2D1 ZNHIT1 ADAMTS2 IRF3 GRIN1 HSBP1L1 DENND4B FKBP1A CELF2 CNST STARD7 ATG4B PPP2R2C NUDT16L1 DNAJC21 SPARCL1 RHOB TRIM56 FHL2 KCNJ6 BCL6 ZNF24 HSP90AA4P CACNA1A
CENPC ZBTB38 HSPA13 BTBD3 NSD3 VEGFA WASHC4 DHCR24 LTBP3 ADNP2 DNAH10 BRD10 NLGN4Y PPP1R9B LRRC37B ADGRL2 LRIF1 UNC5A LRRC2 SYS1 MAP1S COMMD3-BMI1 PCMTD2 KCTD16 SOD2
FBLL1 PAG1 GRAMD2B PWWP2A TESPA1 CLDN11 CMTM4 IP6K1 SMIM13 FEM1B HRH3 DANCR SPACDR MCMBP HSPE1 SNAPC1 ZFR TJP2 STXBP5L IL17RB FAM133A ANK2 PLEKHA2 RGCC TMEM170B
SEMA3C FNIP2 AUP1 CCDC117 FUT9 ULK1 NOP10 POLQ KDM7A MBNL1 TTLL7 TPM1 SYN2 CFAP44 MEX3C API5 FRAT2 DTX3 ETS2 CNTN3 SPRY1 DAPK1 HOPX CHRM3 FEM1C
PLP1 CDKN2AIP SPIDR COMMD2 MBOAT7 RNF103 MT1X BANF1 UBE2QL1 ENC1 GRIN2B CEP350 LUZP1 RASGEF1A TMEM243 CPAP MCF2L PIGT PLCB1 KCNJ2 HIGD2A CTNNA1 NAP1L2 CLASP2 NOA1
PRDM8 USP47 ACTN1 ELAVL3 ZNF365 NECTIN3 RBM14 CHST15 TGS1 MTMR12 JAK1 AFTPH RMND5A SMAD1 SIGIRR SORT1 AHSA1 PRELP MAP7D1 IRS2 NEAT1 KRT10 GADD45B CREBRF SLC12A5
NKAPL TBR1 SOAT1 OLFM1 TEKT4 RNF130 ATXN7L2 CCDC181 DNAJB4 TBPL1 NCOA5 PLXNA1 MIEN1 TADA2B TNFSF13B ZBTB18 ENPP4 LIN7A PLXNA3 KCTD1 NCDN FOXO3 SNPH ARPP21 OST4
ZFAND5 VAMP4 PNPLA2 FASTKD5 NDRG1 NOVA1 SNX3 SREK1 DPF1 ARHGEF17 ING1 TSGA10 TCOF1 AASDH ASXL2 KCNAB2 CTBP1 MTMR2 TFEB YBX3 DYSF SLC25A27 TPR PDP1 BAG3
SLC45A4 PPP1R12A NFKBIA ELAVL4 MCL1 EVI5 NEUROD1 SGPP1 STK38 ANKRD26 PDLIM2 KLF15 RASD2 KCTD2 UPF2 MPHOSPH8 BNIP3 PIP4K2C ATG9A SHMT2 ATN1 SECISBP2L SNX31 TMT1A SKAP2
SCARB2 ATP2A2 ZMAT3 LINC-PINT YPEL5 NUPR1 RAB6B USP2 TMEM109 RPF1 PPP4R2 INAFM2 CACNA2D2 EGLN1 HSPA2 PTOV1 GTF3C1 NCOA1 LRRC37A ADPRHL1 CDC40 ATP2B3 NR1D1 TNFRSF21 SYCP2
SRSF7 SAMD14 SELENOI SCN3A BRD4 CHST10 PSD3 NXPE3 PNISR PLCXD2 MYH9 MKNK2 NLK FCHO2 CRELD1 LRRC4 GOLGA3 GAB1 SOWAHA RAPGEF2 MAST1 LDLRAP1 CHD9 HPCAL4 GPR6
ARHGEF3 POLR2J3 RGS2 SPP1 ELK1 ZCCHC14 TOMM34 FOXP1 NORAD PDPK1 SEC61A1 APOL2 KDM5C RAPGEF5 KRIT1 CDK12 ZNF148 ACTN4 REV1 LRRTM2 SSB E2F4 FAM91A1 ZNF638 SEC14L1
MYOM2 TSHZ1 TDRD9 KCNJ4 CCDC30 FILIP1L SMAD5 LRRN3 PCID2 SFTPC CTCF NLGN4X ZC3H8 GALNT16 ITPK1 GSPT1 HEXIM1 PNRC1 ID3 TRNP1 TRIM8 CDYL2 ATF2 THAP11 PRKCSH
MEPCE RCOR2 THOC2 BBX GPR22 TOPORS CCAR2 MYBPC1 PBX1 PLOD3 PHF6 CADPS GPBP1 AQP4 FBXO31 PREP DNAJC2 ATP1A1 MAN1C1 POU3F3 KRI1 ZNF281 SUPT20H SMG5 TPM2
AHCTF1 PPP1R15B CLU SDCBP FBXO42 FAM193B RELA LMAN2L FGFR1OP2 GFAP GLUL KLHL2 ST8SIA3 CBR1 RAMP1 ANXA5 TMEM268 RAF1 ABHD8 PPFIA3 NCOA7 SMNDC1 ZBTB1 RCN1 ZMYM5
EPHX1 JDP2 COBL GLS ATP2B2 CARMIL1 CGGBP1 ZFHX2 LRRK2 KIAA1549L NAA16 NCEH1 DOCK5 FBXO32 GLIPR1 TPPP NEUROD2 XPO1 SLITRK4 PEA15 HNRNPH1 BANP CDK2AP2 LZTR1 UPF1
RBM17 PDZRN3 CNIH1 MOB1B MTPN KIF3C MORC2 FAM13B ITSN2 GTF2A1 ACVR1B FBXO10 AKAP9 PER1 NIPBL PNPLA6 LIFR MBP CIPC CNNM1 SSX2IP CAB39 IPCEF1 ARL2 AKAP10
ATF4 HMBOX1 FLRT3 FRY STK11IP AHDC1 GTF3C3 UBL3 CALCOCO1 JUN NPY1R CDK5R1 FGF17 IFITM3 DCBLD2 SOCS7 IGIP MAL MTRFR WASHC2C KITLG SON LMTK2 FAM171A1 C2CD2
TMEM106C SLC30A1 SERPINE2 FAM13A CABP1 PDK2 AZGP1 CEP295 KIAA0586 TCEAL9 INO80D ZBTB2 SERINC3 RANBP2 YY1 AGAP3 SEZ6L SMPD4 ZNF516 PTPRK PRKCB CBLN2 EPHX4 THUMPD2 SV2B
TPBG VARS2 MT2A MAN1A1 CSTB NELFA ANKRD33B WTAP ZNF322 HIBCH PIP5K1C CITED4 MED9 NUP62 ITPKA CAMK1D ZNF12 NFE2L1 GRIA2 PLK5 CHGA FAM133B TDRD6 OGFRL1 UBQLN1
ZHX3 MYT1L BHLHE41 JUND KNOP1 NAP1L3 MFSD6 LYNX1 POLR1F ITGB3BP UBQLN2 NOL8 FRYL AP1AR APOL1 JOSD2 HNRNPF SLBP FXR1 CRKL ARHGAP44 PMP22 DDX46 KCNIP4 LPL
SPEN IFT140 SPR MCRIP2 PLEKHB1 NUAK1 L3MBTL3 NPTX1 CLVS2 GJB6 LZTS3 DCTN5 TAF4 DDX54 TCF4 TTLL5 KTN1 GLB1L3 LIN7C TMTC1 CDC16 FBXO33 ZER1 ADGRF5 WIPF3
PUM2 GOLGA4 CSRP2 ACSS2 MID1IP1 CAMSAP2 DEDD2 ZBTB34 HPCAL1 PDPK2P TMEM132A NCBP1 FBXO30 MBNL2 SEMA6A SYT7 TIAL1 COQ8A TEX29 NUDT5 SLC25A39 LRRC37A2 SIRAL2 DYNLL1 PDE1B
CSRP1 AMPH PKP4 JPH3 SFT2D2 CCDC34 SLC38A10 PILRB SMTN RAD21 DHRS3 CHDH APOOL MRPL34 SPARC TNPO3 RORB DLST MED13L WAC LGI3 SNX32 TSC22D3 CNOT4 KCNA2
ATP6V0E1 GTF2F1 PDZD4 CCDC66 WHRN HS6ST1 GRB14 WNT5A KCNJ9 CD99 TEF WRNIP1 TRIO MAPK1 GPR180 USP21 PKD1 RNPC3 POGZ RBM48 HERC3 SRRM2 PLEKHM3 SYBU ZBTB4
VPS13A PRKCE EIF5 POLR2J2 PRCP COMT DLG4 GCC2 KCND2 CSRNP3 JAM3 FBXO34 SLC25A1 FXR2 PELI1 ARHGEF7 KLF9 LYST ARL4A WASF1 CDH2 RAP2A KLF13 SRSF11 CAMTA1
CADPS2 NIM1K MTUS2 GMNN PRNP RASD1 SLC14A1 LYNX1-SLURP2 CLTB KMT2E MRPS5 CYP2U1 TRIM36 THRB DPY30 CUX2 WASHC2A MED21 IRS1 RPRML PLEKHA1 WDR5 SNX16 ZC2HC1A HILPDA
ANAPC16 SOS2 CHORDC1 BSN EPHA4 ZBTB11 TSPAN5 GKAP1 TMEM81 SH3GL2 CIT AK5 AMER2 GNAZ RNF113A ADIPOR2 GATB ZDHHC14 TRERF1 SLC5A3 KLHL24 CRTC1 SLC16A7 CEBPD FAIM2
BAZ1B CHN1 CA7 THY1 WASL IFT46 KLHL21 RTL6 SRPK1 AMPD2 BRINP1 CCDC3 KIAA0930 NFYB PTMA RBM26 PDS5B CDH18 CEP97 MRPL35 CTXN3 POU3F2 CPD POLR2L WDR82
TFDP2 MSANTD4 MALAT1 HSPA1A IP6K2 CLIP2 UBE4A SIRT7 GID8 DAGLB IMPA1 IPO7 ZBTB44 NELL2 HSPB1 CACNA1I RNF19A TSPYL4 ZFC3H1 GOLGA7B SOCS5 PDZD2 UBQLN4 PAQR3 MFHAS1
PEX6 PIKFYVE KCNJ3 TOB1 PDP2 CEP126 POLE MSI2 AK4 TDG APPBP2 KAT6B SAMD1 EXD2 ANKH HSPA5 KIF13A MAP6 ARHGAP32 HSPB8 PHGDH SASS6 SIRT3 ZNF189 HOOK1
TRMT10C SERF2 JADE2 IER5 SLC38A2 NRXN1 PPP1R10 AMD1 NBDY CKS2 ARHGAP5 TBC1D1 HID1 PDE4D GNAQ GLCCI1 RBM38 ELOVL4 B4GALNT1 TOP1 PTPN13 PIP4K2B RDX ADD1 GRIN2A
UBE2D1 CEP152 STK11 ARHGEF25 SIRT2 BRI3BP FGFRL1 CRYAB TRIM23 PUM1 SMC3 IFITM2 RFTN2 ANKIB1 SEC14L5 TTBK2 SLC8A1 VASN STK17B RPS6KA5 YPEL3 RUSC2 PHF3 RSBN1L HP1BP3
PKIA HIGD2B FBXL19 GPHRB AJAP1 NR3C1 KCNQ2 MAPKBP1 CWF19L2 ENOX1 PAIP1 MXD1 RANBP9 MAP3K5 PCBD1 PKN2 COA6 HCN1 TPP1 PURA GPHRA SEMA7A CREBBP CACNG2 CTDSPL2
CORO2B HMGB2 PTER SCYL2 PRDX6 CTIF ATRNL1 FAM171A2 SPART POFUT4 ARMC1 PC CCND3 CA2 NEMF OPRL1 OMG P2RX7 TCAF1 OTUD4 HSPA1B ITGB8 EFHD1 PDE2A MRPL33
SLF1 CAPRIN1 USF2 MROH6 FOSL2 DNAJB1 AKAP12 KCNV1 UNC119 MFSD12 ADGRL1 HSPA4 MAP4K3 KCNT1 POGLUT1 DPP6 HSPD1 MOB2 GABRB1 SOX15 ITGA10 ZNF236 SPG21 SRRT KCNB1
MEIS2 ZFX LYSMD2 MAP3K7 RGS7BP WDR26 PCDH8 POLR2J GLRA3 SLC9A6 S100A1 AK4P3 IRF2BPL RFX3 TIAM2 AZIN1 NR1D2 TMEM47 NPTN ESF1 TAF3 CEBPB IWS1 SPATA2 DLGAP4
BCAR1 UBN1 BBC3 NOVA2 LCA5 HLF STXBP5 STAU1 DRD1 PPFIBP1 DHX29 COMMD6 SPIN1 HSPH1 SMC1A HSP90AA1 MAP3K9 BTBD9 TACC1 DENND4A TNNT2 CDC34 SREK1IP1 RBBP6
